glycopyrronium bromide-4709
Homo sapiens, Harmonizome dataset CMAP Signatures of Differentially Expressed Genes for Small Molecules

Set type: small molecule perturbation
Association: gene-small molecule associations by differential expression of gene following small molecule perturbation
Measurement: gene expression by microarray

Increased expression (99):
CAMK2B GRIP2 PPIL2 SGCD ENTPD1 TAF4B LIG3 KCNE2 DNAJC4 FBLN1 TAF6L NME5 IDUA MNDA ATXN2L ASPH PGAM2 RMND5A BCL6 XIST RRN3P1 BCL2L11 VCAN ERO1B ACOT11
RUNX1 GLYR1 AQP3 LAMA2 PTCRA HCN2 NNMT LARP7 CTSZ TIMP3 TCF3 CEP164 LAMC2 ST8SIA3 ZIC3 CLEC4A ANKFY1 ADGRG2 SLC34A2 TMEM259 MYO15A HUWE1 ICAM2 FGFR1 CD22
DGKE DUSP1 PHTF2 GPATCH4 PRKCE CPQ SPRED2 MINAR1 GRB10 ICAM1 SORT1 H2BC4 GIT2 SIM2 RXRB RALGPS2 SAP30 GID4 FST MICAL2 AKR1C1 OSMR STRN3 LILRB3 PDK2
PIK3R3 SIX3 PIGC LOXL2 CRMP1 PLA2G6 IRS4 FRMD1 ETV6 DMXL2 CEP162 HNRNPM MAPK14 RAB6A RNGTT PCDHA6 MAN2A2 MTHFR CBX2 EFCAB11 CCDC40 ST3GAL4 CASP2 PXN

Decreased expression (100):
- PPP4R3B (protein phosphatase 4 regulatory subunit 3B)
- CORO7 (coronin 7)
- XK (X-linked Kx blood group antigen, Kell and VPS13A binding protein)
- RNF39 (ring finger protein 39)
- CORT (cortistatin)
- CISH (cytokine inducible SH2 containing protein)
- DZANK1 (double zinc ribbon and ankyrin repeat domains 1)
- TAB1 (TGF-beta activated kinase 1 (MAP3K7) binding protein 1)
- ABHD4 (abhydrolase domain containing 4, N-acyl phospholipase B)
- DCAF13 (DDB1 and CUL4 associated factor 13)
- KDM5C (lysine demethylase 5C)
- PIM2 (Pim-2 proto-oncogene, serine/threonine kinase)
- TMEM212 (transmembrane protein 212)
- SLC44A1 (solute carrier family 44 member 1)
- HOXC8 (homeobox C8)
- NXPH4 (neurexophilin 4)
- ZNF350 (zinc finger protein 350)
- HIVEP1 (HIVEP zinc finger 1)
- NFKBIB (NFKB inhibitor beta)
- COL4A5 (collagen type IV alpha 5 chain)
- ACADSB (acyl-CoA dehydrogenase short/branched chain)
- SYT17 (synaptotagmin 17)
- POLR3D (RNA polymerase III subunit D)
- RCN1 (reticulocalbin 1)
- NALF1 (NALCN channel auxiliary factor 1)
- RBM41 (RNA binding motif protein 41)
- TMPRSS3 (transmembrane serine protease 3)
- GPR87 (G protein-coupled receptor 87)
- BHLHE41 (basic helix-loop-helix family member e41)
- GNG4 (G protein subunit gamma 4)
- PARP12 (poly(ADP-ribose) polymerase family member 12)
- CEL (carboxyl ester lipase)
- KPNA5 (karyopherin subunit alpha 5)
- LRRC20 (leucine rich repeat containing 20)
- MFAP2 (microfibril associated protein 2)
- MATCAP2 (microtubule associated tyrosine carboxypeptidase 2)
- PMCH (pro-melanin concentrating hormone)
- CCDC69 (coiled-coil domain containing 69)
- H2AC18 (H2A clustered histone 18)
- TAF13 (TATA-box binding protein associated factor 13)
- GRK3 (G protein-coupled receptor kinase 3)
- FLJ22184
- KDM7A (lysine demethylase 7A)
- PRF1 (perforin 1)
- PPP1R3C (protein phosphatase 1 regulatory subunit 3C)
- H2BC15 (H2B clustered histone 15)
- RIGI (RNA sensor RIG-I)
- RGS2 (regulator of G protein signaling 2)
- HSD17B14 (hydroxysteroid 17-beta dehydrogenase 14)
- SLC12A5 (solute carrier family 12 member 5)
- MBL1P (mannose binding lectin 1, pseudogene)
- TMEM53 (transmembrane protein 53)
- CNKSR1 (connector enhancer of kinase suppressor of Ras 1)
- PLA2G15 (phospholipase A2 group XV)
- SIK1 (salt inducible kinase 1)
- ADCY6 (adenylate cyclase 6)
- MED15 (mediator complex subunit 15)
- EGFL7 (EGF like domain multiple 7)
- SCML2 (Scm polycomb group protein like 2)
- ZNF10 (zinc finger protein 10)
- ENO2 (enolase 2)
- FLJ21369
- CACNA1H (calcium voltage-gated channel subunit alpha1 H)
- PDE6B (phosphodiesterase 6B)
- BCL11B (BCL11 transcription factor B)
- ASAP1-IT1 (ASAP1 intronic transcript 1)
- IRF1 (interferon regulatory factor 1)
- MINDY1 (MINDY lysine 48 deubiquitinase 1)
- ERCC6 (ERCC excision repair 6, chromatin remodeling factor)
- VASH1 (vasohibin 1)
- SGMS1 (sphingomyelin synthase 1)
- TMEM254 (transmembrane protein 254)
- PTPRE (protein tyrosine phosphatase receptor type E)
- ARL15 (ARF like GTPase 15)
- LHPP (phospholysine phosphohistidine inorganic pyrophosphate phosphatase)
- IL12RB1 (interleukin 12 receptor subunit beta 1)
- SPINK5 (serine peptidase inhibitor Kazal type 5)
- SPAG4 (sperm associated antigen 4)
- KRT31 (keratin 31)
- VGF (VGF nerve growth factor inducible)
- GLI3 (GLI family zinc finger 3)
- GNA12 (G protein subunit alpha 12)
- MAPKBP1 (mitogen-activated protein kinase binding protein 1)
- CCP110 (centriolar coiled-coil protein 110)
- TUBB2B (tubulin beta 2B class IIb)
- SKI (SKI proto-oncogene)
- NKX3-2 (NK3 homeobox 2)
- TMC5 (transmembrane channel like 5)
- LHX6 (LIM homeobox 6)
- GMPR (guanosine monophosphate reductase)
- CRYBG1 (crystallin beta-gamma domain containing 1)
- LYPLA2P1 (LYPLA2 pseudogene 1)
- CRY2 (cryptochrome circadian regulator 2)
- KRT13 (keratin 13)
- PLAT (plasminogen activator, tissue type)
- PTPRCAP (protein tyrosine phosphatase receptor type C associated protein)
- PRSS53 (serine protease 53)
- CSTA (cystatin A)
- TMA16 (translation machinery associated 16 homolog)
- MRPL52 (mitochondrial ribosomal protein L52)
